BRD-K12184916_NVP-BEZ235_HEPG2_24_h_0.04_um
Homo sapiens, Harmonizome dataset LINCS L1000 CMAP Signatures of Differentially Expressed Genes for Small Molecules

Set type: small molecule perturbation
Association: gene-small molecule associations by differential expression of gene following small molecule perturbation
Measurement: gene expression by L1000 assay

Increased expression (83):
ABCC3, EPS8, PHLDA1, MVP, FHL2, OGT, TFPI2, ABCG1, SPATA20, CD55, H2AC6, EGR1, TGM2, AKAP12, NRP1, HSD17B11, GPR137B, CEACAM6, SYNGR3, FN1, TIMP3, CCN2, MAFF, PLCB4, MBNL1,
ITGB5, TXNIP, MGAT4B, THBS1, ERBB3, ADGRF5, NPC1, NOS3, INHBA, DAB2, GOLGA8A, SPTBN1, ABHD6, ALCAM, APOD, TFPI, AOX1, INPP1, TSPAN4, LGALS8, NPIPB3, TRIB1, LXN, CCN1, PELI2,
ATP9A, N4BP2L2, CTDSP2, CST1, CAVIN2, SRC, ABHD2, LRP10, ARL6IP5, GLRX, TGFBR2, 1060P11.3, GPX2, TNS3, CD59, TM4SF1, AKR1C1, SLC38A2, GREM1, DUSP6, FOXN3, VAT1, AKR1C2, DMTF1, APOLD1,
OXTR, SQSTM1, MGLL, PIEZO2, NT5E, F2RL1, SMAD3, LOC100272216

Decreased expression (129):
ACAT2, AK4, ASF1B, ASPM, AURKA, BIRC5, BUB1, CA12, CA2, CCNA2, CCNB2, CCND2, CD24, CDC20, CDC25A, CDC6, CDCA3, CDCA4, CDH1, CDK1, CDKN3, CENPA, CENPE, CENPF, CENPU,
CEP55, CETN2, CHEK2, CKS1B, CKS2, COL1A2, COL3A1, CPE, CRABP2, CSRP2, CSTA, DBI, DCN, DDIT4, DLGAP5, E2F8, ESPL1, ESR1, EZH2, FABP5, FABP7, FEN1, FGFR2, FOXM1, GALNT3,
GINS1, GINS2, GJA1, H2AX, HAT1, HMGB2, HMGCR, HMGCS1, IDI1, IGFBP2, IGL, KIF11, KIF15, KIF18B, KIF20A, KIF4A, KRT13, KRT14, KRT16, KRT19, KRT5, KRT6A, KRT6B, LMNB1, LMO4,
LOC100505650, LTF, LUM, MAD2L1, MCAM, MCM10, MELK, MGP, MSMO1, MYBL1, MYBL2, NEK2, NIBAN1, ODC1, OIP5, P3H2, PARP1, PBK, PCLAF, PEA15, PHGDH, PKP1, PLK4, POLE2, POSTN,
PPP1R3C, PRC1, PRDX2, PSPH, PTTG1, RACGAP1, RFC3, RNASEH2A, RRM2, S100A2, S100A7, S100A8, SERPINA1, SHCBP1, SKP2, SLC47A1, SLPI, SMAD1, SPC25, SUV39H1, TK1, TMEM97, TOP2A, TPX2, TRIB3,
TRIP13, UBE2C, YKT6, ZWINT
